# LNA 30bcd Human Intestinal Epithelial Cells 100nM-48h GSE79923

Organism: Homo sapiens
Source: Enrichr library RNA-Seq Disease Gene and Drug Signatures from GEO
Set type: genes differentially expressed between conditions of a GEO RNA-seq study
Resource: http://www.ncbi.nlm.nih.gov/geo/

Up-regulated or higher (497):
AASDHPPT, ABCA1, ABCE1, AC010970, AC138969, ACP1, ACTG2, ADAM9, ADAMTS1, AHRR, AKR1B1, ALDOA, ANKLE2, ANKRD11, ANP32B, AP000769, APC2, APLP2, APP, ARHGEF2, ARPP19, ASAH1, ASNS, ATAD1, ATF4,
ATP1B3, ATP5F1E, ATP6AP1, ATP6AP2, ATP6V0B, ATP6V1G1, ATXN2L, B2M, BAZ1B, BCAP31, BCLAF1, BLOC1S6, BMI1, BRD4, BRK1, BSG, BTF3, BZW1, C12orf57, C15orf40, C1S, CALU, CANX, CAPNS1, CARMIL2,
CCDC47, CCDC85B, CCNG1, CCNI, CCPG1, CD151, CD164, CD44, CD46, CD63, CD81, CD99, CDC42EP1, CDH24, CDK2AP1, CEBPG, CERK, CHCHD2, CHD2, CLDN1, CMB9-22P13, CNBP, CNIH1, CNOT7, CNOT8,
COCH, COL12A1, COL18A1, COL1A1, COL1A2, COL3A1, COL4A1, COL4A2, COL5A2, COL6A1, COL6A2, COL7A1, COX4I1, COXFA4, CRTAP, CSGALNACT2, CSNK1D, CSNK1E, CST3, CTSA, CTSB, CTSD, CTSZ, CTTN, CYB5R3,
DAZAP1, DDIT3, DDIT4, DDOST, DDX24, DDX42, DGKD, DIDO1, DKK3, DSTN, DUSP4, ECM1, EDIL3, EEF1A1, EEF1B2, EEF1D, EEF1G, EFEMP2, EID3, EIF1, EIF2S2, EIF2S3, EIF3CL, EIF3F, EIF4G2,
EIF5, ELOB, EMC10, ENO1, ERGIC3, ERP29, EXOC3, F2R, F2RL2, FAM168B, FAM241A, FAU, FEM1B, FGF18, FKBP10, FKBP9, FOSL1, FOXF1, FOXM1, FSTL1, FTH1, FTL, FUCA2, FXYD5, GANAB,
GAPDH, GARS1, GCLM, GDF15, GFPT1, GFRA1, GHITM, GNAS, GOLGA3, GPC1, GPX8, GRN, GSR, GSTP1, HAPSTR1, HDGF, HERPUD1, HEXA, HINT1, HLA-A, HLA-B, HLA-C, HLA-DQA1, HMOX1, HNRNPA1,
HNRNPA2B1, HNRNPA3, HNRNPDL, HNRNPH1, HNRNPH3, HNRNPR, HNRNPUL1, HNRNPUL2, HOXB4, HOXB6, HSP90B1, HSPA13, HSPA9, HTRA1, ICMT, IER3, IFRD1, IGF2, IGFBP3, IGFBP5, IGFBP7, ILF3, ISCU, ITGAV, ITM2B,
ITM2C, KDELR2, KISS1, KLHL21, KMT2E, LAMB2, LAMP1, LAPTM4A, LARP1, LAT2, LDHB, LEPROT, LGALS1, LMAN1, LOX, LOXL2, LRP10, LRPAP1, LRRC75A, LTAP1, M6PR, MAFG, MANBA, MAP1LC3B, MARS1,
MATR3, MCM5, MDM2, MED10, MFGE8, MIEF1, MIF, MMP1, MMP10, MMP14, MMP2, MORC4, MORF4L1, MRC2, MRNIP, MSANTD4, MSC, MT-CO3, MTDH, MTHFD2, MTSS2, MYDGF, NAA50, NACA, NADK,
NAP1L1, NBL1, NBPF19, NDUFC2, NEDD4, NGRN, NID1, NME2, NOMO1, NOMO2, NOTCH3, NPC1, NPIPA1, NPIPB3, NPIPB5, NPM1, NPY, NR1D1, NUCB1, NUP58, NUPR1, OAZ1, OS9, P4HA2, P4HB,
PABPN1, PAM, PCF11, PCOLCE, PCSK6, PDIA3, PDIA6, PEBP1, PFDN5, PFKFB4, PHLDA3, PLAU, PLAUR, PLD3, PLEKHB2, PLOD1, PLOD3, POLR2L, POMP, PPIA, PPIB, PPP1R15A, PRDM4, PRDX4, PRELID3B,
PRKCSH, PRNP, PSAP, PSAT1, PSMA7, PSMB7, PTP4A1, PTTG1IP, PUM2, PXDN, QSOX1, RAB18, RACK1, RAD23B, RBM14, RBM33, RCN1, RCN3, REPIN1, RIMOC1, RND3, RNF6, RNF7, RNPS1, RP11-192H23,
RP11-231C14, RP11-2C24, RP11-572P18, RPL10, RPL11, RPL13, RPL13A, RPL14, RPL15, RPL17, RPL18, RPL18A, RPL19, RPL21, RPL22, RPL23, RPL23A, RPL24, RPL26, RPL27, RPL27A, RPL28, RPL29, RPL30, RPL31,
RPL32, RPL34, RPL35, RPL35A, RPL36, RPL37, RPL37A, RPL38, RPL39, RPL4, RPL41, RPL5, RPL6, RPL7, RPL7A, RPL8, RPL9, RPLP0, RPLP1, RPLP2, RPN2, RPS10, RPS11, RPS12, RPS13,
RPS14, RPS15, RPS15A, RPS16, RPS17, RPS18, RPS19, RPS2, RPS20, RPS21, RPS23, RPS24, RPS25, RPS26, RPS27, RPS27A, RPS28, RPS29, RPS3, RPS3A, RPS4X, RPS5, RPS6, RPS7, RPS8,
RPSA, RRAGC, S100A6, SARAF, SARS1, SART3, SDF4, SEC11A, SEC62, SENP3, SEPHS2, SERF2, SERINC1, SERPINE1, SESN2, SETD5, SFPQ, SH3BGRL3, SHMT2, SLC1A5, SLC25A3, SLC38A2, SLC39A6, SLC39A7, SLC3A2,
SLC7A11, SLC7A5, SLTM, SMARCA5, SMG1, SNHG32, SNRPB, SOD2, SPARC, SPHK1, SPON2, SQSTM1, SRP14, SRP9, SRXN1, SSR4, SSU72, STC2, STK24, STOM, STRAP, TAF9, TAGLN, TARDBP, TARS1,
TBC1D20, TBX2, TCEA1, TEX261, TGFBI, TIMP1, TIMP2, TKT, TMBIM6, TMED2, TMED3, TMED7, TMED9, TMEM132A, TMEM45A, TMEM59, TMEM87A, TMSB10, TNFRSF10B, TNFRSF10D, TPT1, TRAM1, TRIB3, TRIM16L, TSC22D3,
TSPAN4, TSPYL4, TXN, TXNDC5, TXNRD1, UBA2, UBA52, UQCRH, USP22, VASN, VEGFA, WARS1, WASH5P, WBP2, WDR45B, WDR82, WFDC1, XPOT, YBX1, YIPF4, ZFAND5, ZNF770

Down-regulated or lower (494):
SLFN5, LRP1, HK2, ACTN4, NAV1, YBX3, ACTR2, RRBP1, TPM4, PICALM, TLN1, DNAJA1, MT-CO2, PABPC1, CLTC, TUBA1C, HIPK2, COL5A1, SPTAN1, MAGED2, DDX17, MARCKSL1, YWHAG, C6orf62, FASN,
ADAR, COPB2, RBM3, MT-ND4, IGFBP4, PFKFB3, CHRM2, CLIP2, GBF1, BCL2L1, ESYT1, PCSK5, CAST, UQCRC1, ATP6V0A1, CHD4, ZC3H7B, DYNLL1, TRPA1, TGM2, WDR1, PDLIM1, LIMK1, PSG4, ABLIM3,
MYLK, MXRA5, ITGA2, CAPRIN1, TPM1, USP5, THSD4, ISG15, PIEZO1, INF2, TEAD1, EIF2AK4, MICAL2, TRIOBP, RPL3, EPRS1, SEMA5A, TRIM25, NIBAN2, OSBPL8, ERGIC1, ARMC9, MSMO1, ACTA2, MAPK1,
PRPS1, TTC3, JCAD, AHR, LENG8, EIF4A1, FKBP1A, SLC20A1, LONP2, DCTN1, CCDC9B, PTPRK, ASPH, POLR2A, ITGA5, XPO1, GBP1, PRRC2B, LIMA1, VARS1, NACC2, NDST1, COTL1, EHD2, MAN2A1,
MT-CO1, MT-ND1, TNS3, FBN1, ATP9A, FSCN1, F3, ANO6, CLIC1, TRIO, RBPJ, MAP4, MYO10, MYL12A, USO1, ALCAM, UACA, VCAN, SORT1, SAMD9, EPAS1, UBAP2L, MPRIP, TTYH3, PLXNA1,
YAP1, CCDC50, CAPN1, RAB3B, MAP1B, HMGCS1, CYFIP1, CDK6, TAX1BP3, CD248, SLC16A2, FDFT1, RUNX1, SH3BP4, OAS3, ATP2B4, PXN, TMEM158, PPME1, SMARCA4, PHLDB1, NEXN, LDHA, CYP2S1, ZYX,
CAPZA1, SLC16A3, SHC1, ACLY, MACF1, PLS3, PRRC2A, ARCN1, ARHGDIA, PITRM1, ZFP36L1, STAT2, EGFR, VIM, CTNNB1, LTBP1, ACTN1, ITGA6, PARVA, ACSL4, HELZ2, NCOR2, SEC24D, ANTXR1, ITGA11,
LUZP1, TACC1, ANXA1, MME, FRMD6, PLXNB2, RAB7A, CCT3, LSS, DPYSL3, HSP90AB1, CLIC4, PCYT1A, GNAI2, THBS1, HSPA8, SRRM2, PPP6R1, CAVIN1, SH3KBP1, PRPF8, CSRP1, MT-ND5, MSN, ADAM19,
FARP1, CREB3L1, SEC16A, DCAF7, BMPR2, PTBP1, SKIC3, MT-ATP6, FLNA, MYO1C, GNPTAB, SPTBN1, UBR4, MT-ND2, NES, CDH6, SCD, MGAT5, INPPL1, UBC, NCOA4, EXT1, LMO7, FLNB, PRKACB,
NUCKS1, TUBB3, YWHAZ, EIF4G3, CNOT12, PTPRF, PAFAH1B1, HNRNPK, ATP6V1A, MT2A, CDC42, CTNND1, HMGA2, AMIGO2, FYCO1, NUCLEOLIN, WNT5B, FNDC3B, NEO1, SLC25A6, MT-ND4L, IFI6, SEC14L1, TPM3, SERPINH1,
LASP1, FURIN, SH3PXD2A, AL513122, SCRN1, BASP1, PALM2AKAP2, CCND1, ZNFX1, TSLIG3A, RSU1, PKM, NMT1, TUBB4B, ARHGAP1, PIEZO2, SYNE1, ACO1, KPNA6, AHNAK, ANKRD52, TUBB6, PDLIM5, AHNAK2, STAT1,
DBNL, ACTR1A, CAPZB, JUN, CSPG4, PFKP, YWHAE, CALM3, FLII, JUP, DYNC1H1, PRSS23, CPED1, EIF2AK2, GOLIM4, STAT6, MGLL, PPP2R1A, PSMD2, CSNK1A1, PSMD1, ACTG1, GJA1, TJP1, AP2A1,
PARP14, RNF152, IFI16, HIF1A, MYH9, AP3D1, KLHL5, SLC12A4, TGFB2, EPHB2, EIF3A, ABL2, DHCR24, HERC4, PDGFRA, COPG1, PTMA, TGFBR2, EHD1, GORASP2, MT-ATP8, PLCB4, RASA1, CCN2, MCAM,
IL6ST, PCDH18, TRIP12, BLTP2, GNG12, TNFAIP1, PARP4, MVP, GYS1, PRRC2C, PLXNA3, ILK, DBN1, PFKL, FLNC, USP9X, RTL8C, PALLD, SOX4, SND1, TIMP3, KLF6, NCKAP1, PIP5K1C, VCL,
GTF2I, SAMD9L, SERPINE2, KIRREL1, ARHGEF17, MYO18A, PPP1R12A, CTNNA1, PSME4, FAM20C, CAPN2, DAB2, FILIP1L, CALD1, DNAJC13, DDAH1, TP53I11, MYADM, PDCD6IP, AP2B1, ITGB5, PLIN3, KANK2, CRIM1, CDKN2B,
DLC1, VAT1L, ATP2A2, RIPOR3, CNP, EPG5, TUBB, DLGAP4, TUBA1A, DYNC1I2, PDE5A, XRCC5, ARF3, PRKAR1A, ZEB1, IVNS1ABP, NABP1, LMNA, ATP13A3, NT5E, TMEM131, WDR26, ATP8B2, MINK1, ADD3,
TRPV2, HNRNPU, SEC31A, SMTN, RHOB, TUBA1B, ASCC3, IPO7, CHPF2, GSN, IQGAP1, EZR, FADS2, PAPSS2, SMURF2, MYO9B, IRAG1, SHISA5, NRBP1, PLAT, CNN3, IDH1, HSPB1, IGF2BP3, FAT1,
CNN2, UBA1, ITGA3, ANXA2, ARHGEF12, GALNT10, TXNIP, CALM2, HUWE1, YWHAQ, CAV1, ERBIN, VASP, HMGA1, NOTCH2, MAP7D1, MAP1A, MT-ND6, PDLIM7, COL6A3, CALM1, MTND2P28, ABL1, GDI2, VCP,
OGDH, AXL, ANXA6, PLXND1, PLEC, HEG1, EIF4G1, ANXA11, CORO1C, HNRNPC, DUSP3, WNT5A, UBE2V1, TAGLN2, LRRC8A, ENG, HSP90AA1, PYGB, GLS, PHLDA1, CDC42EP3, ENC1, UBE2H, CAP1, TUBB2A,
RFTN1, SVIL, MAGED1, AC013461, EEF2, MTRNR2L12, DCBLD2, WNK1, ANKRD1, KIF5B, ACTR3, ARPC5, TNFRSF21, HNRNPAB, MAP4K4, IRF2BPL, CEMIP2, AMOTL2, EXOC7

Study: GSE79923
